# Sulindac-64 mg/kg in Corn Oil-Rat-Kidney-3d

Organism: Rattus norvegicus
Source: Enrichr library DrugMatrix
Set type: genes differentially expressed in rat or human cells and tissues after a compound
Resource: https://ntp.niehs.nih.gov/drugmatrix/

Up-regulated or higher (371):
Pttg1ip, Ccni, Anxa1, Rps11, Glrx3, Txn1, Hspa8, C5h1orf210, Rnls, Tceal8, Psma4, Bcap31, Mrps33, Pld2, Gclm, Mrpl30, Rab5if, Cisd1, Vps51, Vdac3, Dusp2, Acadl, Msrb1, Tmem50a, Armc5,
Kmo, Hdac6, Psmd5, Acss2, Ttc1, Lamtor2, Aldh6a1, Ccz1, Tmem183a, C1galt1c1, Bdh2, Higd2a, Med1, Uba3, Rbm39, Rexo2, Fmc1, Uqcrc2, Gucy1b2, Plod2, Atp5po, Snw1, Atp6v1h, Zfp746, Ghdc,
Cstb, Ndufs2, Hao2, Psmd12, Psme1, Nr1h3, Hsd17b10, Bkgd, Lmbrd1, Hprt1, Nme3, Atp5f1a, Ubxn6, LOC103690178, Adra1b, Eci3, Ciao2a, Ddi2, Gsta3, Kgd4, Sars1, Nubp1, G3bp2, Hmgn1, Hrk,
Cox7b, Park7, Tprg1l, Chrac1, Fmo5, Skic8, Grpel1, Plaat3, Rsl1d1, Ccl6, Scp2, Rtl8a, Pth2r, C1h11orf98, Rps10, Gnptg, Cdc50a, Id2, Gemin6, Cdo1, RGD1561181, Nupr1, Pts, Mrps14, Gsta2,
Smim26, Sertad1, Septin4, Rpl13a, Atp5f1c, Uqcrh, Ndufb7, Cryab, Sptlc1, C18h18orf32, Sccpdh, Nsa2, Snrpel1, Ibsp, Echdc2, Rps19, Mrpl18, Csde1, Lsm3, Fbl, Mrps5, Fxyd2, Pfdn1, Use1, Atp5mc1,
Srsf5, Umod, Slco1a8, Hnrnpf, Chordc1, Mrpl32, Gstp1, Trnt1, Gadd45gip1, Spcs3, St3gal6, Mgat3, Chchd4, Bnip3l, Eif3g, Clta, Laptm4b, Plac8, Cox7a2l, Dnaja2, Gc, Tnf, Pklr, Mrpl16, Picalm,
Pex5, Khdc4, Rpl23, Atp1b1, Gbe1, Pfdn5, Mrpl9, Npc2, Iah1, Eif2s2, Anapc11, Naxe, Tomm20, Lactb2, C19h19orf53, Emcn, Snx2, Fcf1, Clcnka, Gpx8, Dpys, Btf3, Ldha, Smad5, Atp6v0b,
Faap24, Rpl35a, Eif3h, Gnpnat1, Mmp14, Bola1, Hmgb1, UGT1A6, Pfdn2, Mrpl28, Rps20, Rnaset2, Psmb3, Immt, Clec4a3, Rrp7a, Chmp5, Kmt2b, Pnrc2, LOC494529, Ugp2, Serpini2, Pip4k2c, Lypla1, Emc3,
Adora3, Mrpl21, Dcn, Rpl29, Mtx2, Smtnl2, Prdx1, Mgp, Ndufb5, Defb1, Rab29, Uqcc2, Trim28, Psma5, Polr2g, Capn15, Cnn3, Jup, Rps5, Tff3, Mrpl27, Rbmx, Tacr1, Son, Slc2a5,
Btf3l4, Ppp1ca, Aadat, Fh, Selenow, Cul3, Itm2c, Dpp7, Popdc2, Rps3a, Arpc1a, Atp6v1f, Farsb, Mcee, Gk, Rps8, Yrdc, Tmem176a, Lgals8, Slco1a1, Eif2s1, Hmga2, Ostf1, Nlgn2, Prph,
Sdhb, Naxd, Psmb4, Rpl10a, Emb, Acta2, Trir, Cct2, Banf1, Nit2, Ptcd3, Mrpl15, Pecr, Eif5, Osgin1, Cldnd1, Tmem147, Washc3, Bud31, Lyz2, Selenoh, Psma6, Rfk, Psme2, Ndufb8,
Cox19, Zfp260, Dusp11, Mrpl45, Selenof, Mrps7, Rps17, Tmlhe, Katnbl1, Tob2, Vps29, Acyp1, Fbxo9, Nptxr, Mtch2, Cyp2e1, Prpsap2, Rps7-ps20, Crb3, Ipo7, Cox14, Ndufs6, Kcna2, Perp, Mrpl41,
Rpsa, Sar1b, Rps6, Dph3, Lage3, Rhog, Decr1, Ces1c, Nop10, Mrps23, Mrps35, Sod1, Stn1, Mrps11, Clpp, Copz2, Atraid, Pdcd6, Inhbe, Asic3, Ppp1cb, Ctsh, Rpl21, Timm10, Ubl3,
Rida, Mrpl43, Mrps31, Usp3, Mrpl53, Pxmp2, Commd6, Ppp4r3a, Sfr1, Wtap, Ltap1, Dapk1, Rarres2, Wfdc2, Atp6v1c1, Isyna1, Cdkn1c, Ehhadh, Sult1c2a, Fth1, Cops9, Stx7, Yipf5, Lrrc42, Rpl32,
Pabir1, Churc1, Uxt, Abt1, Tbca, Nap1l4, Eef1b2, Txndc12, Comt, Zfand6, Ppie, Ldhal1, Asrgl1, Ran, Epcam, Ndufb11, Ncbp1, Tmem208, Psma2, Atp5mf, RGD1564906

Down-regulated or lower (229):
Abhd14b, Acaa2, Acads, Acox1, Acsm2, Agpat1, Ak3, Akr1a1, Akr1b1, Akr7a3, Ap2m1, Apcs, Arf5, Arid2, Arl2bp, Atp5f1d, Atp5mc2, Atp5mc3, Atp6ap2, Atp6v1a, Atrnl1, Bckdk, Bola3, Bpnt1, Bri3,
Brox, Bsg, Btg2, C13h1orf115, C1qbp, Calb1, Calm3, Camk2n1, Canx, Casr, Cbs, Cbx6, Ccdc47, Cd63, Cd74, Cdipt, Cfl1, Cisd3, Cnpy3, Coa5, Col4a1, Col4a5, Copa, Cotl1, Cox5a,
Cpeb4, Crtap, Crym, Cs, Ctbp1, Ctdsp1, Cx3cl1, Cxcl12, Cxcl16, Cxxc5, Cyb5a, Cycs, Dao, Dcxr, Ddc, Dgkg, Dhtkd1, Diaph1, Dio1, Dlat, Dmgdh, Dus1l, Dusp3, Dusp7, Eef2,
Egln1, Ehd1, Eif4g2, Eln, Enpep, Ephx2, Ethe1, Fads1, Fbln5, Fbp1, Fbxw11, Fbxw5, Fcgrt, Flna, Fmo1, Folr1, Furin, G6pc1, Gabarap, Gadd45a, Galnt11, Gatad1, Gatm, Gclc, Gdi2,
Ggh, Glmp, Gpx3, Gstt3, H1f0, Haao, Hand1, Hsd11b2, Hspa5, Hspe1, Idh3g, Igfbp3, Igfbp5, Igsf11, Inmt, Jun, Kiaa1191, Lamp1, Lamtor1, LOC364802, Lrp2, Lrpap1, Maf, Map4k3, Mbd3,
Mdh2, Med25, Mgll, Mgst1, Mif, Mpc1, Mpst, Mrfap1, Msmo1, Myh9, Ndrg1, Ndufa5, Ndufb10, Nedd4, Nherf1, Nipsnap1, Nr2f6, Nrep, Oplah, P4hb, Pah, Palm2akap2, Pck1, Pdcd6ip, Pdia3,
Pdk2, Pgam1, Pgk1, Phb2, Pllp, Pnrc1, Ppp2r1b, Prodh2, Prr3, Prss8, Psmd4, Psph, Rab11a, Rab11b, Rab11fip5, Rab4b, Ranbp1, Rap1gap, Rbp1, Rbpms2, Retsat, Rmnd5a, Rnf5, Rpl10, Rpl39,
Rpl6, Rps15, Scamp2, Scnm1, Selenop, Sert1, Sesn1, Sgta, Slc16a1, Slc19a1, Slc22a12, Slc22a18, Slc22a2, Slc25a10, Slc25a3, Slc25a30, Slc25a45, Slc27a2, Slc37a4, Slc3a1, Slc4a4, Slc6a8, Slc7a7, Smpd1, Snx3,
Sparc, Sptbn1, Stip1, Stx18, Tagln2, Tgm2, Thada, Thnsl2, Tln1, Tmem51, Tpcn1, Tpm4, Tpt1, Trim32, Trim35, Tspan3, Tst, Tuba1b, Tubb4b, Txnip, Uap1l1, Uso1, Vps35l, Wbp2, Wnk1,
Wsb2, Zfp36, Zfp36l1, Zswim8
